# CRCGN012_HEPG2_24H:E02

Organism: Homo sapiens
Source: Harmonizome dataset Carcinogenome Chemical Perturbation Carcinogenicity Signatures
Set type: small molecule perturbation
Association: gene-small molecule perturbation associations by differential expression of gene following small molecule perturbation
Measurement: gene expression by L1000 assay

iq 10.51 um perturbation at 24 h in HEPG2 (Carcinogenome)

Increased expression (26):
- P4HTM (prolyl 4-hydroxylase, transmembrane)
- CSK (C-terminal Src kinase)
- SLC27A3 (solute carrier family 27 member 3)
- SYNE2 (spectrin repeat containing nuclear envelope protein 2)
- PPARG (peroxisome proliferator activated receptor gamma)
- DYNLT3 (dynein light chain Tctex-type 3)
- CARMIL1 (capping protein regulator and myosin 1 linker 1)
- UBQLN2 (ubiquilin 2)
- HERC6 (HECT and RLD domain containing E3 ubiquitin protein ligase family member 6)
- CHMP6 (charged multivesicular body protein 6)
- STIMATE (STIM activating enhancer)
- EVL (Enah/Vasp-like)
- NOTCH1 (notch receptor 1)
- MINDY1 (MINDY lysine 48 deubiquitinase 1)
- LOC122526780 (uncharacterized LOC122526780)
- MNAT1 (MNAT1 component of CDK activating kinase)
- PRKCQ (protein kinase C theta)
- CDK6 (cyclin dependent kinase 6)
- CDPF1 (cysteine rich DPF motif domain containing 1)
- TRIM13 (tripartite motif containing 13)
- VAT1 (vesicle amine transport 1)
- CBR3 (carbonyl reductase 3)
- EAPP (E2F associated phosphoprotein)
- FZD7 (frizzled class receptor 7)
- NPR2 (natriuretic peptide receptor 2)
- MAST2 (microtubule associated serine/threonine kinase 2)

Decreased expression (22):
- CCNB2 (cyclin B2)
- TARBP1 (tRNA guanosine 2 -O-methyltransferase TARBP1)
- CDKN1B (cyclin dependent kinase inhibitor 1B)
- CASP7 (caspase 7)
- NGRN (neugrin, neurite outgrowth associated)
- SMNDC1 (survival motor neuron domain containing 1)
- POLR2I (RNA polymerase II subunit I)
- KDM3A (lysine demethylase 3A)
- LDHD (lactate dehydrogenase D)
- NT5DC2 (5'-nucleotidase domain containing 2)
- TBCB (tubulin folding cofactor B)
- LYPLA1 (lysophospholipase 1)
- ZMIZ1 (zinc finger MIZ-type containing 1)
- ADI1 (acireductone dioxygenase 1)
- CHMP4B (charged multivesicular body protein 4B)
- PTPRK (protein tyrosine phosphatase receptor type K)
- SOAT2 (sterol O-acyltransferase 2)
- H2AB2 (H2A.B variant histone 2)
- COX6B1 (cytochrome c oxidase subunit 6B1)
- ARID5B (AT-rich interaction domain 5B)
- REEP5 (receptor accessory protein 5)
- CCP110 (centriolar coiled-coil protein 110)
